buflomedil-1338
Homo sapiens, Harmonizome dataset CMAP Signatures of Differentially Expressed Genes for Small Molecules

Set type: small molecule perturbation
Association: gene-small molecule associations by differential expression of gene following small molecule perturbation
Measurement: gene expression by microarray

Increased expression (98):
- ABAT (4-aminobutyrate aminotransferase)
- ARHGAP44 (Rho GTPase activating protein 44)
- ATPAF2 (ATP synthase mitochondrial F1 complex assembly factor 2)
- B3GAT3 (beta-1,3-glucuronyltransferase 3)
- BCL2L1 (BCL2 like 1)
- BNIP1 (BCL2 interacting protein 1)
- BPI (bactericidal permeability increasing protein)
- BRAF (B-Raf proto-oncogene, serine/threonine kinase)
- CACFD1 (calcium channel flower domain containing 1)
- CAMKK2 (calcium/calmodulin dependent protein kinase kinase 2)
- CASP10 (caspase 10)
- CDC42EP4 (CDC42 effector protein 4)
- CDCP1 (CUB domain containing protein 1)
- CENPT (centromere protein T)
- CHD3 (chromodomain helicase DNA binding protein 3)
- COX15 (cytochrome c oxidase assembly factor COX15)
- CYB561 (cytochrome b561)
- CYP27B1 (cytochrome P450 family 27 subfamily B member 1)
- CYP2A6 (cytochrome P450 family 2 subfamily A member 6)
- DAXX (death domain associated protein)
- DDAH2 (DDAH family member 2, ADMA-independent)
- DEAF1 (DEAF1 transcription factor)
- DTX2 (deltex E3 ubiquitin ligase 2)
- DUS4L (dihydrouridine synthase 4 like)
- ELMO3 (engulfment and cell motility 3)
- ENTPD1 (ectonucleoside triphosphate diphosphohydrolase 1)
- ERCC2 (ERCC excision repair 2, TFIIH core complex helicase subunit)
- FLRT1 (fibronectin leucine rich transmembrane protein 1)
- FOXO1 (forkhead box O1)
- FUZ (fuzzy planar cell polarity protein)
- FYB1 (FYN binding protein 1)
- GATA2 (GATA binding protein 2)
- GSK3A (glycogen synthase kinase 3 alpha)
- HCFC1R1 (host cell factor C1 regulator 1)
- HNRNPA3P1 (heterogeneous nuclear ribonucleoprotein A3 pseudogene 1)
- INO80B (INO80 complex subunit B)
- INO80D (INO80 complex subunit D)
- ISOC2 (isochorismatase domain containing 2)
- IZUMO4 (IZUMO family member 4)
- JMJD4 (jumonji domain containing 4)
- KLHL28 (kelch like family member 28)
- LDB1 (LIM domain binding 1)
- LOC729164
- MAGED2 (MAGE family member D2)
- MCTP2 (multiple C2 and transmembrane domain containing 2)
- MRPL2 (mitochondrial ribosomal protein L2)
- MSRB2 (methionine sulfoxide reductase B2)
- MYOF (myoferlin)
- NCDN (neurochondrin)
- NCLN (nicalin)
- NCS1 (neuronal calcium sensor 1)
- NLRP1 (NLR family pyrin domain containing 1)
- NPR2 (natriuretic peptide receptor 2)
- NR2F6 (nuclear receptor subfamily 2 group F member 6)
- OGG1 (8-oxoguanine DNA glycosylase)
- OR7E156P (olfactory receptor family 7 subfamily E member 156 pseudogene)
- OSBPL2 (oxysterol binding protein like 2)
- PACS2 (phosphofurin acidic cluster sorting protein 2)
- PAOX (polyamine oxidase)
- PCGF3 (polycomb group ring finger 3)
- PITRM1 (pitrilysin metallopeptidase 1)
- POLL (DNA polymerase lambda)
- QTRT1 (queuine tRNA-ribosyltransferase catalytic subunit 1)
- RAB11FIP3 (RAB11 family interacting protein 3)
- RASAL2 (RAS protein activator like 2)
- RC3H2 (ring finger and CCCH-type domains 2)
- RNASEL (ribonuclease L)
- RNF40 (ring finger protein 40)
- RPAP2 (RNA polymerase II associated protein 2)
- RPS6KA4 (ribosomal protein S6 kinase A4)
- RUNX1 (RUNX family transcription factor 1)
- RUSC2 (RUN and SH3 domain containing 2)
- RUSF1 (RUS family member 1)
- SAMD4A (sterile alpha motif domain containing 4A)
- SEMA3G (semaphorin 3G)
- SENP3 (SUMO specific peptidase 3)
- SFTPB (surfactant protein B)
- SLC11A1 (solute carrier family 11 member 1)
- SMARCA2 (SWI/SNF related BAF chromatin remodeling complex subunit ATPase 2)
- SMARCD1 (SWI/SNF related BAF chromatin remodeling complex subunit D1)
- SMYD2 (SET and MYND domain containing 2)
- SOX12 (SRY-box transcription factor 12)
- SPATA2 (spermatogenesis associated 2)
- SPG7 (SPG7 matrix AAA peptidase subunit, paraplegin)
- SUN1 (Sad1 and UNC84 domain containing 1)
- TCTN1 (tectonic family member 1)
- TEC (tec protein tyrosine kinase)
- TEDC2 (tubulin epsilon and delta complex 2)
- TNFAIP2 (TNF alpha induced protein 2)
- TTLL3 (tubulin tyrosine ligase like 3)
- TUT1 (terminal uridylyl transferase 1, U6 snRNA-specific)
- UBE2NL (ubiquitin conjugating enzyme E2 N like (gene/pseudogene))
- ZDHHC14 (zDHHC palmitoyltransferase 14)
- ZNF250 (zinc finger protein 250)
- ZNF37BP (zinc finger protein 37B, pseudogene)
- ZNF473 (zinc finger protein 473)
- ZNF609 (zinc finger protein 609)
- ZNF821 (zinc finger protein 821)

Decreased expression (99):
LIG4 STK16 KDM5C ARHGEF1 UBQLN4 ACP3 DNMT3B EPHB6 CBX7 SAMD9 EXOC5 ZNF14 CD3D KLF13 ZMAT5 IFI30 FLCN FAM184A LIN7A PEX26 ADAMTS1 TRAF6 RINT1 FKBP9 DDX54
CDKN2D IL24 FBXW7 EEF1A2 DYRK3 RHBDF2 ANKFY1 STBD1 CBL SLC38A6 C8orf33 RAB23 FGL2 MYL5 DSE TET3 RRP1 LLGL2 B3GNT2 INF2 IRF2 GTF2I CCL2 TJP2 RNF25
CCDC69 TMEM230 BST1 MINDY1 THBS3 BSCL2 MICALL2 TAF15 BAK1 RNF146 PTPN4 GTF2H2B TMBIM1 MBTD1 NPFFR1 TOLLIP NR1H3 ZNF787 ABHD17B ZNF747 CRYBG1 RHOBTB1 DHRS3 SGMS1 ZC2HC1A
PSKH1 SLC2A9 BAHD1 ZNF35 CEP131 ACVR2B TYW2 HERC6 EMSY C11orf21 PPP4R3B POLM DGLUCY GUF1 NEAT1 UNKL SLC25A40 ZNF253 LY96 EMD PUS7L DNAJC24 TXLNG HYAL3
